# CPC019 VCAP 24H-BRD-K84450674-10.0

Organism: Homo sapiens
Source: Enrichr library LINCS L1000 Chem Pert
Set type: genes differentially expressed after treatment with a drug or compound
Resource: https://clue.io/

Up-regulated or higher (75):
RBCK1, ESYT1, DEFB1, ASRGL1, CASP1, MVB12B, CAPRIN1, HAVCR1, ADRA2A, NPAS2, CDHR1, CDKN2D, APIP, PRDM5, CLCNKB, ADCY9, HSD17B11, ULBP1, TBC1D9, CHRM5, NQO2, ADAMTS8, DTX2, DBP, WASHC3,
COCH, NPR2, PLCE1, COPZ1, CFI, ATP5MJ, HOXB8, JMJD7, APOE, ABR, CREB1, ADRA2B, ETAA1, CYP2W1, PPIA, CRBN, ARHGAP22, SPAG7, FFAR2, ATOSB, AKT1, CEP72, BABAM2, HTT, COX7C,
ATP2B1, CCKAR, TCP11L1, PKP3, ALOX5AP, PTK2B, ACSF2, P2RY2, P2RY14, DACT1, CUL5, BMP1, TAOK2, EDEM2, ARID1A, EPS15, GPER1, ADH5, SYNGR3, GTF2F1, SNCA, IDH3A, CACNA1I, KAT8, CLEC4A

Down-regulated or lower (71):
- ADAMTS2 (ADAM metallopeptidase with thrombospondin type 1 motif 2)
- ADAMTS6 (ADAM metallopeptidase with thrombospondin type 1 motif 6)
- AMD1 (adenosylmethionine decarboxylase 1)
- ANKEF1 (ankyrin repeat and EF-hand domain containing 1)
- ANKRD36BP2 (ankyrin repeat domain 36B pseudogene 2)
- ANXA11 (annexin A11)
- APBA2 (amyloid beta precursor protein binding family A member 2)
- ARL1 (ARF like GTPase 1)
- ARL6IP1 (ARL6 interacting reticulophagy regulator 1)
- ARPC3 (actin related protein 2/3 complex subunit 3)
- ARSD (arylsulfatase D)
- ASGR2 (asialoglycoprotein receptor 2)
- ASIC1 (acid sensing ion channel subunit 1)
- ATP6V1D (ATPase H+ transporting V1 subunit D)
- AZI2 (5-azacytidine induced 2)
- BMP1 (bone morphogenetic protein 1)
- BRCA2 (BRCA2 DNA repair associated)
- C8A (complement C8 alpha chain)
- CABIN1 (calcineurin binding protein 1)
- CAPN2 (calpain 2)
- CAPRIN2 (caprin family member 2)
- CASP3 (caspase 3)
- CDC25A (cell division cycle 25A)
- CDC27 (cell division cycle 27)
- CDHR5 (cadherin related family member 5)
- CENPC (centromere protein C)
- CHD9 (chromodomain helicase DNA binding protein 9)
- CIB2 (calcium and integrin binding family member 2)
- CLSTN1 (calsyntenin 1)
- CMA1 (chymase 1)
- CNOT4 (CCR4-NOT transcription complex subunit 4)
- COPB2 (coat protein complex I subunit beta 2)
- CTTN (cortactin)
- CYP1A1 (cytochrome P450 family 1 subfamily A member 1)
- DDOST (dolichyl-diphosphooligosaccharide--protein glycosyltransferase non-catalytic subunit)
- DLK2 (delta like non-canonical Notch ligand 2)
- DNAJC9 (DnaJ heat shock protein family (Hsp40) member C9)
- DPP6 (dipeptidyl peptidase like 6)
- EED (embryonic ectoderm development)
- EFCAB14 (EF-hand calcium binding domain 14)
- EML3 (EMAP like 3)
- ERBB2 (erb-b2 receptor tyrosine kinase 2)
- EXTL1 (exostosin like glycosyltransferase 1)
- FBXO11 (F-box protein 11)
- FGF2 (fibroblast growth factor 2)
- FOLH1 (folate hydrolase 1)
- GLRA2 (glycine receptor alpha 2)
- GOLPH3L (golgi phosphoprotein 3 like)
- H2AC6 (H2A clustered histone 6)
- HDGFL3 (HDGF like 3)
- HGF (hepatocyte growth factor)
- HLA-DRA (major histocompatibility complex, class II, DR alpha)
- IGHM (immunoglobulin heavy constant mu)
- LPGAT1 (lysophosphatidylglycerol acyltransferase 1)
- NPC1 (NPC intracellular cholesterol transporter 1)
- NRIP1 (nuclear receptor interacting protein 1)
- NUP160 (nucleoporin 160)
- PLEKHM1 (pleckstrin homology and RUN domain containing M1)
- PRKACA (protein kinase cAMP-activated catalytic subunit alpha)
- QTMAN (queuosine-tRNA mannosyltransferase)
- RAD50 (RAD50 double strand break repair protein)
- RFX5 (regulatory factor X5)
- RMDN3 (regulator of microtubule dynamics 3)
- SLC25A46 (solute carrier family 25 member 46)
- SMNDC1 (survival motor neuron domain containing 1)
- SRC (SRC proto-oncogene, non-receptor tyrosine kinase)
- TGFBR2 (transforming growth factor beta receptor 2)
- TLE1 (TLE family member 1, transcriptional corepressor)
- TPD52L2 (TPD52 like 2)
- UBE3B (ubiquitin protein ligase E3B)
- ZNF862 (zinc finger protein 862)
